Organism: Homo sapiens
Source: Harmonizome dataset LINCS L1000 CMAP Signatures of Differentially Expressed Genes for Small Molecules
Set type: small molecule perturbation
Association: gene-small molecule associations by differential expression of gene following small molecule perturbation
Measurement: gene expression by L1000 assay

Increased expression (43):
1060P11.3 ARHGEF2 ASNS ATF3 CDKN1A DDIT3 DDIT4 DNAJB9 DUSP5 FKBP11 FOXD1 GARS1 H1-2 HERPUD1 HMOX1 HSPA13 HSPA5 ID4 IGFBP3 IGHD IGHM IGKV3-20 IGKV4-1 IGL IGLJ3
IGLV2-23 IGLV3-19 ISG20 KLF4 MARS1 PLPP3 PMAIP1 SCGB1D2 SEL1L SERPINB2 SLC1A4 SLC7A11 TFF3 VTCN1 WARS1 WDR45 XBP1 YARS1

Decreased expression (21):
- ACTG2 (actin gamma 2, smooth muscle)
- AURKA (aurora kinase A)
- B3GNT1
- CCNF (cyclin F)
- DPYSL3 (dihydropyrimidinase like 3)
- GAS2L1 (growth arrest specific 2 like 1)
- GPM6A (glycoprotein M6A)
- JADE2 (jade family PHD finger 2)
- KARS1 (lysyl-tRNA synthetase 1)
- MAF (MAF bZIP transcription factor)
- MXRA7 (matrix remodeling associated 7)
- PCDH9 (protocadherin 9)
- PCNA (proliferating cell nuclear antigen)
- POLG2 (DNA polymerase gamma 2, accessory subunit)
- PRKAR2B (protein kinase cAMP-dependent type II regulatory subunit beta)
- S100A10 (S100 calcium binding protein A10)
- SORBS1 (sorbin and SH3 domain containing 1)
- STK39 (serine/threonine kinase 39)
- SYNM (synemin)
- TLE1 (TLE family member 1, transcriptional corepressor)
- ZDHHC3 (zDHHC palmitoyltransferase 3)

Gene set: BRD-K19624190_-666_A375_6.0_h_10.0_um
